Organism: Homo sapiens
Source: Enrichr library LINCS L1000 Chem Pert Consensus Sigs
Set type: genes differentially expressed after treatment with a drug or compound
Resource: https://maayanlab.cloud/sigcom-lincs/#/Download

Up-regulated or higher (248):
ACTC1, ACTG2, ACVR2A, ADA, ADAM19, ADAMDEC1, ADGRL2, ADORA2B, ALDH1A3, AMIGO2, ANKRD49, ARHGEF3, ATP9A, AURKB, AUTS2, AXL, BDNF, BLNK, BSG, BST2, BTBD3, C7, CAP2, CAPRIN2, CARD10,
CCK, CCL20, CCNA2, CCNB2, CCND1, CCNE2, CCR2, CCR5, CD52, CDC20, CDC42EP3, CDH13, CEMIP, CEP170, CFD, CHST15, CLDN10, CLEC10A, CNN1, CORO1A, CRIM1, CTSH, CX3CR1, CXCL9, DACT1,
DCK, DDX47, DEPTOR, DES, DGKZ, DHRS2, DIPK1A, DLD, DMXL2, DOCK4, DPYD, DPYSL2, DSCC1, DUSP6, DZIP1, EFEMP1, EFHD2, EFR3A, ELK3, EMP3, EMX2, ENC1, EPHA3, EPN2, EVI2A,
EXOSC4, EXT1, FASTKD3, FBXO3, FCHO1, FEN1, FHL1, FILIP1L, FLRT3, FOXF1, FRMD4A, FZD2, FZD7, GABRA5, GABRE, GALE, GATA6, GINS2, GNLY, GOLGA8A, GPRC5A, GRK5, GTPBP8, GZMB, HDAC9,
HMGCS1, HNMT, HOPX, HOXB2, HSPA14, IARS2, IDH2, IDI1, IER2, IFRD2, IGFBP7, IKBKE, IL4R, IMPA2, INAVA, INSIG1, IRS1, ITGA8, JMJD6, KANK1, KCTD12, KLHL9, KRAS, KRT18, LDB3,
LGALS2, LGR4, LMO2, LPAR6, LRIG1, LUC7L3, LYPD1, LYZ, MAT2A, MCM10, MCM6, MDFIC, MGAT2, MMP2, MNAT1, MPZL2, MRPS12, MTRR, MYC, MYH11, NACC2, NBEA, NKG7, NOL11, NOTCH1,
NOTCH2, NR2F1, NR3C1, NRGN, NRIP1, NRP1, NUSAP1, NXN, ODAM, OSBPL10, OXA1L, PAXIP1, PBX1, PCLAF, PCNA, PDZD2, PEG3, PFKP, PKP2, PLAC8, PLEKHJ1, PLK2, PLN, POLE2, PPOX,
PRKCA, PROM1, PTGIS, RASA1, RECQL, RFTN1, RGS13, RGS19, RGS2, RGS4, RHOBTB1, RIN2, RPL10, RRM2, RTN2, S100A10, S100A8, S100A9, SCAND1, SDC1, SEMA3A, SEMA3C, SHB, SHISAL1, SLC20A1,
SLC27A3, SLC38A1, SLC3A1, SLC4A4, SLCO4A1, SMAD3, SMAD7, SMURF2, SNRPB, SOBP, SORL1, SOX11, SQLE, SRPK2, STAP1, STUB1, SUB1, SULF1, SUPV3L1, SVIL, SYNM, TAF2, TAGLN2, TCF21, TES,
TFRC, THBS1, THBS2, TM4SF1, TNFRSF11B, TNNT1, TPM2, TRAPPC4, TRIM13, TRPS1, TUBB4B, TXNDC9, UBAC1, UCP2, VASP, VEGFC, VNN1, VPS72, WASF1, WWTR1, ZMIZ1, ZNF217, ZNF395

Down-regulated or lower (247):
A2M, ABAT, ABCC4, ABCG1, ABHD4, ACOT13, ACYP2, ADD3, AGTR1, AHCYL1, AIM2, AKR1C1, AKR1C2, ALDH5A1, ALDH6A1, AMACR, ANGPTL2, APOD, AQP1, ARHGEF6, ARMCX6, ASCL1, ASNS, ATF3, ATP1B3,
AZGP1, BCL2L13, BEX3, BEX4, BIRC3, C1S, C2, CALCA, CAST, CD248, CDH1, CDIPT, CDKN1A, CDO1, CEACAM6, CHAC1, CHI3L2, CLCN3, COCH, COL11A1, COLEC12, COMT, COPZ2, CP, CPE,
CRABP1, CRISPLD2, CRYAB, CRYL1, CTH, CXCL8, CYBRD1, DCTN4, DDIT4, DDX21, DLK1, DNAJA3, DNAJC12, DNAJC6, E2F2, ECI2, EGFL6, ELL2, ENPP1, ENPP4, EPB41L3, EPCAM, EPHB2, EPHX1, ERAP2,
ERP29, FABP4, FABP5, FAXDC2, FBLN2, FBLN5, FGA, FGB, FGFR1, FMO2, FMOD, FOLR1, FSTL1, GALNT12, GBE1, GDF15, GGH, GLA, GLUL, GM2A, GMPR, GNG12, GOLM1, GPM6B, GPX3,
GREB1, GRIA2, GRN, GSTO1, HLA-B, HLTF, HMGN5, HMOX1, HPX, HSD17B4, HSPA4, HSPA6, HSPB8, HTATIP2, IFI27, IFI6, IFIT3, IGFBP2, IL6ST, ITGBL1, KRT17, KRT5, KRT6A, LAMP1, LAPTM5,
LEF1, LPGAT1, LRRC15, LTF, LY75, MAGED1, MAGED2, MAGT1, MALL, MAN2A1, MAOA, MAP7, MAPK13, MAPK1IP1L, MAST4, MCCC2, MLPH, MMP12, MSX1, MT1F, MT1G, MT1M, MXI1, MXRA5, MXRA8,
NAA60, NAAA, NAMPT, NEBL, NENF, NINJ2, NR4A3, NRCAM, NRN1, NTRK2, OLFML2B, PCDH9, PCOLCE, PDK4, PEBP1, PELI1, PELI2, PF4, PHGDH, PHIP, PIR, PJA2, PLEKHB1, PLPP1, PMAIP1,
PRAME, PSAT1, PTN, PURA, QDPR, QPRT, RALB, RCAN1, RCN1, REEP5, RELN, RET, RETREG1, RGCC, RNASE1, RRAGC, RRAGD, RSAD2, SARAF, SAT1, SCGB1D2, SCGB2A2, SEC62, SELENOP, SERINC5,
SERPINA3, SERPING1, SH3BGR, SIRT3, SLC17A5, SLC22A5, SLC26A2, SLC39A14, SLC39A6, SLC67A1, SLC75A1, SLC7A11, SORD, SPP1, SPRED2, STC2, STEAP1, STIMATE, SV2C, SYBU, SYT1, TAP2, TBC1D5, TBCA, TBX3,
TENT5A, TFF3, TMBIM6, TMEM140, TMEM59, TMEM9B, TMT1A, TOMM34, TP53I3, TSC22D3, TSPAN13, TSPAN7, TUBB2A, TUBB2B, UBA1, UCHL1, UQCRQ, VGLL4, WDTC1, XBP1, ZMAT3, ZMYND8

Gene list: GANT-58
